Organism: Homo sapiens
Source: Enrichr library RummaGEO DrugPerturbations 2025
Set type: genes differentially expressed after treatment with a drug or compound
Resource: https://rummageo.com/

Up-regulated or higher (869):
TAF3, STXBP2, ADAM17, NXT2, GTF3C3, ZNF25, CRB1, RAB33B, FBXL17, EDA, C6orf89, TAOK3, DNAJB11, DTNA, NR1D2, UBTD1, TTC1, RAI1, SAMHD1, FCGR1A, GINS4, RGPD1, MROH1, CEP120, ZNF397,
GOLGA4, CELSR3, LONP2, MEIS3, ANKRD27, SPTY2D1, PDCD10, MTOR, IKBKG, INPP5F, PPP1R15A, ANKHD1, CTAGE8, COLQ, ARK2N, BFAR, CDKN2D, CCDC6, MTNAP1, OBI1, ZFAND5, WDR11, SYTL5, CASP8, TNFAIP1,
ERCC6L2, ACSL1, RNF103, NHERF1, PICALM, NCAPD3, USP8, RMP24, TPRG1L, ZNF24, ZNF320, ENOX2, MAPKAP1, MAPRE2, ANTXR1, OXR1, COL12A1, MYO1D, PNRC1, CTR9, C2orf68, CLCN3, QPCT, B2M, ZIK1,
DCLRE1A, CDC5L, MTRF1L, GGNBP2, ATP6V1A, OPTN, TAX1BP1, ZNF736, ZNF671, BRD2, GCC1, ZNF512, ZC4H2, ANKRD13A, ZNF41, TANK, RAB3GAP1, PDZD8, SH3GL2, RSPH3, TRIM4, GMEB1, RAB5A, RNF38, ATOSA,
ALAD, ZNF181, SNRK, CEBPG, AK1, VCPIP1, WIPI1, CCPG1, PXDN, NPC1, ADGRB3, RETREG3, ZNF595, TEX2, CBX8, SPIN3, PUDP, ID4, TJAP1, ZNF585A, RNASEH2A, ZKSCAN5, FYRD1, ATP6V0A1, LRRC57,
PCF11, KIF1B, ZNF470, UNC13B, APLP1, CDK19, PLCH2, USP37, PIGG, ZNF93, EDIL3, OAT, SS18, ATP2B4, ALDH1L2, ATF3, GIGYF2, PKP4, CALCOCO2, ILRUN, CD9, CRCP, RIOK2, LRRK1, RABGGTB,
CEP104, TFRC, EPC1, STOM, CTNNBIP1, RBM15, ATF7IP2, SLC30A1, TMEM39A, GPATCH8, ZDHHC9, ZWILCH, TYW1B, NUP160, PBXIP1, ZNF227, PGR, AHCTF1, ZNF682, MKI67, PEAK1, CDH26, GLCCI1, STAT1, ZNF563,
TG, CC2D2A, CEP15, RTN3, SNPH, ZCCHC14, TOM1L1, EFR3B, SLU7, NCOA3, DNAJC16, MTHFR, ZKSCAN2, SLC31A1, DCP1A, POLG2, MTBP, C3orf70, ATRN, ATP11A, C9orf85, ZSCAN29, CRISPLD2, FBXO9, AKTIP,
ZNF283, IFIH1, RAP1GAP2, PPP1R2, CTNNA1, WIPF2, GRPEL2, IRF7, PHF20, ZBTB34, STX7, CNOT8, DDIAS, USP21, ZKSCAN1, ISCA1, ANKHD1-EIF4EBP3, RIOK3, ZNF816, GPATCH11, ITGA1, MIA3, H2BC26, CDKN2B, SHCBP1,
HAUS1, ARC, ATP6V0A2, CCDC32, FBXO45, ZBTB11, HBEGF, EIF5A2, ZNF501, KLHL21, QSOX2, RELCH, NDOR1, ZNF507, ZNF429, PARP4, IL20RB, CHEK1, ATG5, MAGEH1, CEP295, ADAMTS1, FZD6, CRNKL1, NSMCE2,
RIPK2, ZNF28, ABTB1, MDGA2, WASHC2A, ZNF778, MICALL2, FAM111B, STIM1, ZNF100, MASTL, ZBTB5, PRR11, DOP1B, HAP1, NDRG3, AGAP1, NATD1, DYM, ZBTB39, MIS18A, MXD1, RTTN, SYNJ1, CHKA,
TRIM62, ZNF43, MAPKBP1, KIF4A, TMBIM1, NSRP1, ZNF730, FAM53C, EIF4EBP2, CDK7, HLA-E, SLC9D1, ZSCAN16, VMP1, ZNF445, BOD1L1, ZNF888, CDKL5, DOCK3, TBC1D20, AFTPH, PCDHB14, TOR1B, ARRDC1, TAB2,
ZNF433, TRIM66, PPAN-P2RY11, H4C15, RHPN2, TRAM2, IGIP, RMC1, CIRSR, KBTBD8, GOLPH3L, MAP3K14, GPKOW, KCNC3, GMIP, WDR37, APOOL, TEX14, ZNF493, KATNIP, RPRD1A, ASB7, JUP, MAP1LC3A, RANBP9,
SLC9A7, BTBD10, FKBP15, KDM4B, NMT2, STXBP1, TUBGCP4, VMA21, EPC2, TMX3, DHRS2, ZRANB1, FAM13B, UBOX5, ATXN1L, RNF24, CDK11B, FBXO3, GTF2E2, FBXO42, BRD8, SPEF2, MAP3K3, PLIN4, CFAP20DC,
SNAPC4, MEX3C, H2BC21, CWC25, TMEM192, CSTF3, H2AC6, DCAF12, KHDC1, CDC6, WDR47, SAMD9, LNX2, ZNF254, GRIPAP1, ELL, RNF13, TMEM86A, SYNPO2, ITPR3, AKAP13, AKNA, MFAP3, ZNF285, DAG1,
INTS12, ATAD2, CLPX, LZTFL1, FAM117B, GZF1, EOLA1, ZNF525, CTSA, MARF1, KANSL1L, VTI1A, ERCC6, ZNF570, ZNF45, ZER1, TFDP2, VAMP7, ZNF275, MCM10, UBFD1, LUZP1, KLF6, WDR26, MON1B,
ARL6IP1, SKA1, ZNF619, ZNF813, CNNM4, STK35, ZNF267, C21orf58, RALB, PLEKHH2, IFT20, KRCC1, PNPLA8, MARCHF5, EAF1, CASP3, PCMT1, CASC3, ERN1, DBR1, ORC6, ZNF66, MKRN1, ZNF92, FAM219A,
PCMTD1, CCDC47, EPM2AIP1, PPFIA1, RAP2A, DCAF7, BAIAP2, IQGAP1, CSGALNACT2, EPG5, COA5, SAR1B, ABHD3, ZSCAN9, ZNF85, EGR1, ZNF334, PABPC1, PDE4DIP, HPS3, PHF20L1, DCAF10, VPS26C, SENP2, CDK11A,
NXPH1, VDR, SERTAD1, ZNF480, EFL1, MBD5, MAML1, MPC1, EIF3J, SLC39A11, NBR1, ARMCX5, AP3B1, FPGT-TNNI3K, YTHDC1, ZNF441, GARRE1, SPICE1, HMGXB3, JUND, SLC36A1, MORF4L2, IP6K2, BTN2A1, PAIP2,
HOMER2, H2AC11, ABCB1, SLC45A4, PDCD7, CNTRL, GAN, STAT5B, KDM5B, PMP22, FARP2, HERC5, GK, NT5C3A, CHAC1, ATP6V1C1, CSTF2, KDM3A, ITSN1, OVGP1, RBBP6, RNF128, CDK8, WBP4, SELENOK,
DDX1, RBP7, HELZ2, SETD2, SLC12A6, PTER, LAMP2, STK4, HNF1B, ZNF420, EFR3A, GCLC, ZNF350, DCPS, CTDP1, ZC3H6, PNPLA4, SERINC3, IFFO2, PM20D1, PELI1, SPRTN, ATP6V1H, KDSR, YPEL3,
PCDHB2, ZNF738, MMADHC, MELK, LPCAT2, H1-2, ABI1, ARFGEF2, KIDINS220, DUSP12, RTN4, HYCC2, GADD45B, ZNF106, ATXN7, SPMAP2L, CDC37L1, MAPK8IP1, WHAMM, RIC3, CCAR1, GATD1, CEP43, CDYL, DIMT1,
IRS2, PCYT1A, TUFT1, TAF4B, ACO1, MORC3, ZNF322, HAUS3, ROCK1, WDR7, FAM117A, GPATCH1, UEVLD, FAM193B, TTC17, ZNF800, SPTAN1, NEDD4L, H2AC25, SCAND3, MBD1, TMEM87A, ZNF510, CCNE2, ZNF276,
ZNF23, ZNF83, HAAO, USP6NL, POC5, WASF3, RHOB, PCYOX1, DGKQ, TRIM52, NDC80, DDX46, SLC39A6, OSER1, ZNF333, SNX2, EGFL7, PRDM2, JUN, ARCN1, GNA11, RNF6, PRPF18, KIF3B, SEC16A,
TMEM169, HERPUD2, BMS1, LSM11, LMAN1, TRAPPC8, GTF2E1, MYCBP2, TUBGCP3, RNF141, GABRQ, PDPR, APMAP, FBXO38, MBTPS2, CRY2, CSNK2A2, TGOLN2, ZNF726, NRBF2, ZNF597, SLIT2, RHPN1, CTIF, ARHGEF18,
SLC35F5, ELOVL4, ELP2, ZNF426, ZNF81, ADGRL3, BCO2, STIM2, OSTF1, KIAA1958, SFT2D1, ZNF302, OGA, HERC1, ADARB2, STAT3, WNK4, BUB1, ZNF331, ZBTB43, RB1CC1, ZNF160, CCNI, YPEL1, ZNF273,
UBIAD1, ATF7IP, HEXIM1, ARHGEF7, ZNF317, ZNF569, MCOLN1, TMEM87B, RNMT, TESK2, TRIM23, SEPSECS, TGM2, SERPINI1, CENPQ, MYEF2, ZNF646, GOLGA8O, ZNF700, NARS1, CBFA2T2, EMILIN2, TTC21B, DIAPH3, TMCO1,
ADNP2, ZNF791, PTGES2, RERE, VPS4B, ARL6IP6, SLC38A9, GNAL, NCOA4, EFNB2, CENPU, LDAH, MAP1LC3B, DGKD, IP6K1, UTP23, MMGT1, SIRAL1, ZSCAN26, H3C13, CHCHD7, PROSER1, RIMS2, SLC35A2, TCHP,
ALG11, CHMP1B, ARHGEF5, KIAA0319, FAM222A, DSEL, NFKBIZ, TCAF2, ZNF226, IGF2R, ZNF677, KDM4C, CLCN7, MINAR1, PLEKHM3, TMEM184C, ZBTB40, RNF122, UTP25, ZNF529, MRS2, SPAG9, KLHL24, DHX40, RAP1GDS1,
PPM1B, ERAP2, CNNM2, TNFRSF12A, SLC19A1, WAC, ZNF611, LRIF1, GGH, IER5L, HPSE, RMND5A, PRKCB, PHF8, CREBRF, YWHAG, TRAF6, UBE2Q1, FBXO27, ZNF568, MIGA2, MTMR1, PCDHA10, THY1, H2BC11,
ARL13B, SCAF4, ZNF696, RBM5, TFCP2L1, STIL, TUBB3, DOK3, AFAP1, SEC63, JAM3, PTTG1IP, MEF2D, BCAN, DNAJA4, ZNF808, SORBS1, TPCN2, BEX2, PML, TSC1, PTPRK, PIK3CG, ZFP41, DNAJB9,
MPZ, DYNLL2, ARIH1, DPYSL4, IFNGR1, INTS8, PIK3C3, ADARB1, MYH14, WASF2, MMP1, MTM1, PIK3CA, SYT12, FA2H, TRAPPC10, ZNF91, HBA1, LRCH4, ERBB4, HECA, PDPK1, MFAP2, SGCZ, HEXB,
PLEKHM1, CCDC22, CLSTN1, PIGN, ATG13, KAT7, HSPA14, GJB7, ZBTB44, ZNF367, HLF, DOK4, GCA, LHB, CCT8, SERINC1, SIK2, ERP44, ZNF701, NCAPG2, CDC50A, SLC22A14, ACBD7, CLEC16A, SSH2,
DDHD2, UBN1, USP49, FAF2, N4BP1, ATG12, SMPD1, CCDC149, CDH10, RBM22, POLR3A, PRPF38B, EXOC8, GOLGB1, H2AC19, ZFYVE28, RANBP6, ICAM5, ILK, ZNF107, URB1, ZNF761, HIF1AN, NOL8, FBXO8,
UBAP2, RHEBL1, HERC4, LCLAT1, SYNM, SKI, YPEL4, TP53INP2, CHORDC1, ZNF280C, SORT1, CCDC28A, MED26, ERCC4, TRMT2B, SLC30A6, FAM168B, USP53, TMEM161B

Down-regulated or lower (1293):
AADAT, AARS1, ABCA3, ABCB10, ABHD11, ABR, ACACA, ACADS, ACADVL, ACOT2, ACSM3, ACTN1, ACYP1, ADAM19, ADAMTS15, ADAMTS3, ADAMTS5, ADAMTS9, ADAP2, ADAR, ADGRA2, ADGRA3, ADGRG2, ADM2, ADORA2B,
ADSL, AFF2, AGPAT3, AGPAT5, AK4, AKAP1, AKAP5, AKR1B10, AKT1, ALDH1A2, ALDH1B1, ALDH2, ALDH3A2, ALDH5A1, ALDH6A1, ALKBH5, ALX1, AMOT, AMOTL1, ANGPTL2, ANKLE2, ANKRD13B, ANKRD63, ANP32A, ANP32E,
APEX1, APH1B, APOBEC3C, APOBEC3F, AREL1, ARF6, ARFGAP3, ARHGEF10, ARHGEF2, ARHGEF25, ARHGEF40, ARID5B, ARL17B, ARL4A, ARMCX2, ARPIN-AP3S2, ARRB2, ASAH1, ASIC1, ASNS, ASPNAT, ATP5MC1, ATP5MJ, ATP6V1B2, ATP9A,
ATPAF1, ATXN10, ATXN7L3B, AXIN2, B3GALT6, B3GAT2, B4GALNT3, B4GALNT4, B4GALT2, B4GALT5, B9D1, BACC1, BACE2, BAMBI, BASP1, BAZ1A, BAZ1B, BBOF1, BCAR3, BCAT1, BCL11A, BCL11B, BCL7A, BCL9L, BCOR,
BCR, BEND3, BHLHA15, BHLHE40, BHLHE41, BID, BIN3, BMP1, BMP2, BMP3, BMP4, BMP7, BNIP3L, BOC, BRI3BP, BRINP2, BTBD2, BTBD3, BTBD6, BTNL9, BUB3, C14orf132, C17orf100, C1D, C1orf21,
C1QBP, C2CD2, C6orf132, C8orf34, CA12, CABLES1, CALCB, CAMKK1, CAMKK2, CAPN1, CAPN2, CARS2, CAV1, CAV2, CBX2, CBX3, CBX6, CCAR2, CCDC106, CCDC25, CCDC8, CCDC85C, CCDC88C, CCND1, CCND2,
CD24, CD83, CD99, CDC42BPB, CDC42EP1, CDCA3, CDCA7L, CDH11, CDH15, CDH19, CDH24, CDK2AP1, CDK4, CDPF1, CELSR1, CENPV, CEP83, CERCAM, CERK, CERS1, CFH, CHD1L, CHD3, CHD4, CHD8,
CHDH, CHKB, CHML, CHMP7, CHODL, CHST11, CHST15, CHST3, CISD3, CKAP4, CLBA1, CLMP, CLU, CMAS, CNIH3, CNN3, CNNM1, CNOT2, CNOT7, CNPY2, CNRIP1, CNTN4, CNTNAP3, CNTROB, COA6,
COBL, COL14A1, COL23A1, COL2A1, COL6A2, COLEC12, COPS3, COPS7A, COQ6, COX10, COX20, CPNE7, CPNE8, CPT1B, CRACDL, CRELD2, CS, CSF1, CSGALNACT1, CSNK1E, CSPG5, CSTA, CTBP2, CTDNEP1, CTSB,
CTTNBP2, CUL1, CXCL12, CXCL16, CXCR4, CXorf38, CYB561, CYB5D1, CYP26A1, CZIB, DAB2, DACH1, DACT1, DAPK1, DARS2, DAXX, DBN1, DCAF5, DCAF8, DCTN6, DDN, DDR1, DDR2, DDX11, DDX24,
DDX3X, DDX47, DEAF1, DENND4B, DERL2, DESI2, DGCR2, DGLUCY, DHCR24, DHRS3, DHX33, DKC1, DLC1, DLGAP1, DLGAP3, DLST, DLX1, DLX5, DMTN, DNAJA1, DNAJC14, DNM1L, DOCK5, DPYSL2, DRAM1,
DRG2, DTD1, DTD2, DUSP4, DUSP5, DUSP6, DVL2, DYNLT2B, EBF2, EDARADD, EDNRA, EEF1AKMT2, EFEMP1, EFNB1, EGFR, EGLN3, EIF2S3, EIF3L, EIF4A1, EIF4B, EIF5, EIF5AL1, ELAC2, ELOA, ELOVL6,
ELP3, EN2, ENC1, ENO2, ENO3, ENPEP, ENPP2, ENSA, ENTPD4, ENTPD5, ENTREP3, EPB41L4B, EPHA4, EPHB4, EPN2, ERG28, ERH, ERI1, ERICH1, ERLIN2, ERVMER34-1, ESRP2, ETS2, ETV1, EVA1C,
EWSR1, EXT1, EXTL3, EYA1, FAAP100, FABP5, FADS2, FAM13C, FAM171A1, FAM174B, FAM20C, FAM216A, FAM234B, FASN, FBLN1, FBLN5, FBRSL1, FBXL19, FBXL7, FBXW8, FCF1, FDFT1, FERMT1, FERMT2, FGF13,
FGFBP1, FGFR2, FHIP2B, FJX1, FKBP10, FKBP11, FLII, FLRT2, FLRT3, FLT3, FOLH1, FOSL1, FOXA1, FOXB1, FOXG1, FOXM1, FOXO3B, FOXP1, FOXRED2, FSTL1, FXR2, FXYD6-FXYD2, FZD7, G2E3, GABRB3,
GAGE1, GALC, GALNT15, GALNT2, GALP, GAMT, GAS1, GAS6, GAS7, GATA3, GATA4, GATC, GCNT1, GDAP1, GDF11, GDNF, GDPGP1, GEMIN4, GFRA1, GJA1, GJA3, GJB2, GLI2, GLI3, GLOD4,
GLUL, GNAZ, GNG4, GPBP1L1, GPR101, GPR161, GPRASP2, GPRC5A, GPRC5B, GRAMD4, GRB10, GRIA3, GRK3, GRM8, GSE1, GSTP1, GTF2H3, GTF2I, GTSE1, GUCD1, GUCY1A1, HAUS4, HBA2, HDAC7, HDHD5,
HECTD1, HEY1, HHAT, HHEX, HHIP, HIBADH, HIRA, HMGA2, HMGB2, HMGN2, HNRNPA1, HNRNPA1L2, HNRNPA3, HNRNPD, HNRNPDL, HNRNPU, HOXA1, HOXA10, HOXA11, HOXA3, HOXA4, HOXA5, HOXA6, HOXA9, HOXB2,
HOXB3, HOXB4, HOXB5, HOXB6, HOXB8, HOXB9, HOXC10, HOXC11, HOXC12, HOXC13, HOXC4, HOXC6, HOXC8, HOXC9, HOXD10, HOXD11, HOXD13, HPDL, HRK, HS3ST3A1, HSD17B6, HSPA1L, HSPA8, HSPB1, HUNK,
IARS1, ID3, IFI16, IFI27L2, IFITM1, IFNLR1, IFT43, IGDCC3, IGDCC4, IGFBP5, IKZF3, IL17D, IL17RB, IL20RA, ING1, INKA2, INSM1, INTS10, IQCJ-SCHIP1, IQGAP2, IRF2BPL, IRX3, ISM1, ITGA4, ITGA8,
ITGAE, ITIH6, ITPKB, ITPRIPL2, IVD, IVNS1ABP, JADE3, JAG1, JAG2, JCAD, JMJD4, JPT2, KANK1, KBTBD11, KCNH5, KCNJ8, KCNK1, KCNK2, KCNQ2, KCTD11, KCTD12, KCTD15, KCTD2, KCTD3, KCTD8,
KCTD9, KDM2B, KDM6B, KHDRBS3, KIAA0753, KIAA0930, KIF26A, KIF26B, KIF7, KIRREL1, KLC1, KLF10, KLHL14, KLHL22, KMT5A, KMT5C, KNTC1, KPNB1, KREMEN1, KRT8, L3MBTL2, L3MBTL3, LAMA4, LAMB1, LARP1,
LAYN, LDHD, LEF1, LEPROTL1, LGI2, LGR5, LHFPL2, LHX4, LIF, LIMCH1, LIMD2, LIMK2, LIN7A, LINGO1, LIPE, LIX1L, LLGL1, LLPH, LMNB1, LOC102724023, LONRF1, LONRF3, LOX, LOXL3, LPAR1,
LPCAT1, LPCAT3, LPL, LRATD1, LRATD2, LRFN1, LRFN4, LRIG3, LRP8, LRRC4, LRRC41, LRRC8B, LRRC8D, LRRN1, LSAMP, LTBP3, LY6G6F, LYPD1, LZTR1, LZTS1, LZTS2, MAF, MAGOHB, MAL2, MANEAL,
MAP2K4, MAP3K5, MAPK12, MAPK1IP1L, MAPK8IP2, MARCHF9, MARCKS, MARVELD1, MAT2A, MBOAT1, MBOAT7, MCC, MCIDAS, MCPH1, MDK, MDP1, MED11, MED31, MED9, MEIS1, MEIS2, MEOX1, MEOX2, METTL13, METTL16,
METTL17, METTL3, MEX3A, MFHAS1, MGST1, MICALL1, MIDEAS, MINK1, MIS12, MIURF, MLH3, MMP14, MMP16, MN1, MOAP1, MOB3B, MOV10, MPDU1, MPG, MPP3, MPPED2, MPRIP, MPV17L, MREG, MRGBP,
MRPL34, MSI1, MSRB2, MSX2, MTA1, MTARC1, MTCL2, MTHFD1, MTHFD1L, MTMR7, MTNR1A, MTURN, MTUS1, MUC21, MUSK, MXRA7, MYB, MYBBP1A, MYCL, MYD88, MYH10, MYO10, MYO1E, MYOM2, NADK2,
NALCN, NANOS2, NBPF14, NBPF15, NCBP3, NCDN, NCOA3, NCOR1, NDNF, NDRG1, NDRG2, NDST1, NDUFS2, NEFL, NEFM, NEK9, NELL2, NEXN, NF2, NFATC4, NHSL1, NID2, NIN, NIPSNAP1, NIPSNAP2,
NKX3-1, NLRP4, NME3, NNT, NOG, NOL12, NOP2, NPPC, NR2F1, NR2F2, NRDE2, NRP1, NSUN2, NT5M, NTN1, NTN4, NTPCR, NUAK1, NUP50, NUP88, NXN, NXPH4, NYNRIN, OCLN, ODAD2,
OGFR, OMA1, ORAI2, OTUB2, OTX2, OVCA2, OXA1L, OXCT1, P3H3, PA2G4, PABPN1, PACSIN3, PAFAH1B1, PAGR1, PALLD, PALMD, PANX2, PAPLN, PAPPA, PAQR5, PARM1, PARP2, PARP8, PATZ1, PAX9,
PBK, PBX2, PCCB, PCDH17, PCDH20, PCK2, PCM1, PCOLCE2, PCYOX1L, PDE10A, PDE3A, PDGFA, PDGFC, PDGFRL, PELP1, PEMT, PEX26, PFAS, PFKP, PFN2, PGAM5, PGPEP1, PHACTR1, PHF23, PHF5A,
PHGDH, PHLDA1, PHLDB2, PIEZO1, PIK3R2, PIM2, PIMREG, PINX1, PITPNA, PITPNB, PITPNM2, PKD2L1, PKDCC, PKN3, PKNOX2, PKP2, PLA2G3, PLA2G7, PLAT, PLCB2, PLCH1, PLCXD1, PLD2, PLD6, PLEKHA2,
PLEKHG1, PLEKHG3, PLEKHG4B, PLEKHO1, PLIN2, PLK3, PLPP3, PLSCR3, PLXNA2, PLXNB2, PMEPA1, PMS2, PNMA1, PNMA2, PNMA8A, PNPLA6, POLDIP3, POLE, POLE2, POLR1A, POLR3D, POLR3G, POLR3H, POMGNT1, POU3F3,
PPIL2, PPM1F, PPM1H, PPP1R10, PPP1R12C, PPP1R14C, PPP1R18, PPP1R3B, PPP2R2A, PPP3CC, PPP4R1, PPY, PRAME, PRDM6, PRDM8, PRICKLE1, PRKAR1B, PRKCH, PRKD1, PRMT6, PROX1, PRPF8, PRPSAP2, PRR16, PRRX1,
PRXL2C, PSAT1, PSEN2, PSMC1, PSMD5, PSPC1, PTCHD1, PTGER2, PTGES3, PTGFRN, PTGR2, PTGR3, PTK2B, PTMA, PTMS, PTPN9, PTPRF, PTPRZ1, PXDC1, PXMP2, PYGL, R3HCC1, RAB15, RAB31, RAB34,
RAB38, RAB3IL1, RABEP1, RACGAP1, RAI14, RALGDS, RAMP2, RAN, RANGRF, RAP1B, RAP2C, RAPGEF3, RARB, RASL10B, RASL11A, RBBP7, RBM12, RBM23, RBMS1, RBMX, RBMXL1, RCC2, RCN1, RDH10, REEP4,
RFLNB, RFTN1, RGMA, RGS17, RGS19, RGS3, RHBDD3, RHBDL3, RHNO1, RHOBTB1, RHOU, RIMKLB, RIN3, RIOX1, RIPPLY2, RITA1, RNASE12, RND2, RNF145, RNF152, RNF157, RNF167, RNF215, RNF31, RNF43,
ROBO1, RORA, RPAIN, RPL22L1, RPL26, RPRM, RRP7A, RSPO2, RTL6, RTN4RL1, RUNX1, RUNX1T1, RUNX2, RUNX3, RYR1, S1PR1, SACK1B, SACK1G, SACK1H, SALL2, SAMD11, SARAF, SART3, SAT2, SATB2,
SBK1, SCARA3, SCARB1, SCARF2, SCD, SCIN, SCMH1, SCO1, SCO2, SCUBE1, SDC1, SDC2, SDC3, SDHC, SDR39U1, SELENOP, SEMA3A, SEMA3D, SEMA4C, SENP3, SEPHS1, SEPTIN8, SERBP1, SERPINE2, SERTAD4,
SET, SETD3, SFPQ, SFRP1, SGCD, SGPP2, SGSM2, SH2D2A, SH2D4A, SH2D5, SHISA2, SHISAL2B, SHMT1, SHPK, SHROOM3, SIAE, SIGLEC5, SIPA1L2, SIRPA, SIX1, SIX4, SKIDA1, SLC12A7, SLC16A13, SLC16A14,
SLC16A9, SLC19A1, SLC22A23, SLC25A1, SLC25A10, SLC25A11, SLC25A15, SLC25A29, SLC25A35, SLC25A37, SLC29A2, SLC2A4RG, SLC30A10, SLC35D2, SLC35G1, SLC37A3, SLC38A1, SLC39A1, SLC39A10, SLC39A14, SLC43A1, SLC43A2, SLC47A1, SLC6A15, SLC6A8,
SLC6A9, SLC7A2, SLC7A5, SLCO3A1, SLFN11, SLIT3, SLITRK3, SLPI, SLTM, SMAD6, SMAGP, SMARCB1, SMARCD1, SMC1A, SMG6, SMIM10L2B, SMIM44, SMOC1, SMOX, SMUG1, SMYD2, SNAP25, SNCAIP, SNX27, SNX9,
SOBP, SOCS2, SORBS3, SORCS1, SOWAHA, SOX11, SOX12, SOX5, SOX7, SOX9, SP9, SPAG7, SPARC, SPART, SPATA18, SPECC1, SPHK1, SPI1, SPON1, SPRYD4, SPTBN2, SQLE, SREBF1, SREBF2, SRI,
SRRM1, SRSF2, SRSF3, SRSF8, SSBP3, ST13, ST3GAL1, ST6GALNAC5, ST6GALNAC6, ST8SIA2, STAMBPL1, STC1, STING1, STMN3, STRN3, STUM, STXBP6, SULF2, SULT1A1, SULT4A1, SUMF2, SUOX, SUPT16H, SV2A, SYBU,
SYDE1, SYNDIG1, TACC2, TAS2R14, TBC1D15, TBL1X, TBX2, TBX3, TCEA2, TCF7L2, TCFL5, TDP1, TENM3, TENM4, TGFB2, TGIF2, THRB, THTPA, TICAM1, TIGD5, TIMCC, TIMELESS, TIMP3, TIMP4, TJP2,
TLCD1, TLCD3A, TLE1, TLE3, TLE5, TLNRD1, TM7SF3, TMCC3, TMCO6, TMED10, TMEM100, TMEM106C, TMEM107, TMEM121, TMEM132E, TMEM163, TMEM164, TMEM179, TMEM200C, TMEM229A, TMEM229B, TMEM256, TMEM271, TMEM69, TMPO,
TMSB4X, TMT1A, TMTC4, TNFRSF10A, TNFRSF10B, TNFRSF10D, TNFRSF11A, TNFSF15, TNNC1, TNPO2, TNRC18, TOB2, TOE1, TOMM20, TOMM22, TOMM40L, TOP3A, TOX, TOX3, TP53, TRABD2B, TRAF3, TRAF5, TRERF1, TRHDE,
TRIAP1, TRIB1, TRIB2, TRIM16, TRIM35, TRIM47, TRIM65, TRIM71, TRIM8, TRIM9, TRIOBP, TRIP6, TRMT2A, TRMU, TRPV1, TSC22D3, TSFM, TSHZ1, TSHZ3, TSPAN12, TSPAN2, TSPO, TSR1, TSTD1, TTC19,
TTC9, TTLL12, TUSC3, TWIST1, TWIST2, TYMS, TYRO3, UBASH3B, UBE2C, UBE2E1, UBE2G1, UBE2L3, UBE2N, UBE2Q2, UBL4A, UBQLN4, UBTF, UCP2, UHRF1, UNC13A, UNC5D, UPP1, USP25, USP46, UXT,
VAMP2, VASH2, VCAN, VEGFC, VOPP1, VPS36, VPS53, VRK1, VTA1, WARS1, WARS2, WNT5A, WNT5B, WSCD1, WT1, WWC1, XBP1, XPO7, XRCC3, XRCC6, XYLT1, YARS1, YBX3, YDJC, YLPM1,
YWHAE, YWHAH, ZBED1, ZBTB12, ZBTB16, ZBTB2, ZBTB4, ZBTB45, ZBTB47, ZC3H14, ZC3H7B, ZDHHC2, ZEB2, ZFP36L1, ZFP92, ZFPM2, ZFX, ZFYVE21, ZHX2, ZMIZ1, ZNF141, ZNF143, ZNF219, ZNF239, ZNF286A,
ZNF287, ZNF354C, ZNF385A, ZNF395, ZNF410, ZNF423, ZNF503, ZNF512B, ZNF521, ZNF532, ZNF551, ZNF608, ZNF692, ZNF747, ZNF827, ZNF853, ZNF880, ZSWIM7

Set: GSE158834 12 V 13 PALMITIC ACID HUMAN
Study: GSE158834
